Organism: Homo sapiens
Source: Enrichr library LINCS L1000 Chem Pert
Set type: genes differentially expressed after treatment with a drug or compound
Resource: https://clue.io/

Up-regulated or higher (42):
- ABI2 (abl interactor 2)
- AKAP13 (A-kinase anchoring protein 13)
- ALDH3A1 (aldehyde dehydrogenase 3 family member A1)
- ALOX5AP (arachidonate 5-lipoxygenase activating protein)
- AP2S1 (adaptor related protein complex 2 subunit sigma 1)
- ARSD (arylsulfatase D)
- BBS4 (Bardet-Biedl syndrome 4)
- BIRC3 (baculoviral IAP repeat containing 3)
- CACNA1G (calcium voltage-gated channel subunit alpha1 G)
- CAPZA2 (capping actin protein of muscle Z-line subunit alpha 2)
- CPSF7 (cleavage and polyadenylation specific factor 7)
- CTSS (cathepsin S)
- GFUS (GDP-L-fucose synthase)
- IDS (iduronate 2-sulfatase)
- IGHM (immunoglobulin heavy constant mu)
- KAT8 (lysine acetyltransferase 8)
- KIF22 (kinesin family member 22)
- KRT31 (keratin 31)
- L1CAM (L1 cell adhesion molecule)
- MYO1F (myosin IF)
- NPRL3 (NPR3 like, GATOR1 complex subunit)
- NPTN (neuroplastin)
- NRXN2 (neurexin 2)
- NTRK2 (neurotrophic receptor tyrosine kinase 2)
- P2RY14 (purinergic receptor P2Y14)
- P2RY2 (purinergic receptor P2Y2)
- PKLR (pyruvate kinase L/R)
- POU4F2 (POU class 4 homeobox 2)
- POU4F3 (POU class 4 homeobox 3)
- PPBP (pro-platelet basic protein)
- PPP1CA (protein phosphatase 1 catalytic subunit alpha)
- PTMA (prothymosin alpha)
- PTPRC (protein tyrosine phosphatase receptor type C)
- SEC63 (SEC63 protein translocation regulator)
- SMYD3 (SET and MYND domain containing 3)
- SOS2 (SOS Ras/Rho guanine nucleotide exchange factor 2)
- SYNRG (synergin gamma)
- SYTL2 (synaptotagmin like 2)
- TAPBPL (TAP binding protein like)
- TGFBR2 (transforming growth factor beta receptor 2)
- WSB1 (WD repeat and SOCS box containing 1)
- ZNF493 (zinc finger protein 493)

Down-regulated or lower (31):
- ABCF2 (ATP binding cassette subfamily F member 2)
- AKR1C1 (aldo-keto reductase family 1 member C1)
- AOX1 (aldehyde oxidase 1)
- ASS1 (argininosuccinate synthase 1)
- BABAM2 (BRISC and BRCA1 A complex member 2)
- BEX4 (brain expressed X-linked 4)
- BIRC2 (baculoviral IAP repeat containing 2)
- BLNK (B cell linker)
- BLOC1S1 (biogenesis of lysosomal organelles complex 1 subunit 1)
- C6orf62 (chromosome 6 open reading frame 62)
- CCDC33 (coiled-coil domain containing 33)
- CCNB1 (cyclin B1)
- CDC45 (cell division cycle 45)
- COL6A1 (collagen type VI alpha 1 chain)
- COL8A1 (collagen type VIII alpha 1 chain)
- DAXX (death domain associated protein)
- DHDDS (dehydrodolichyl diphosphate synthase subunit)
- EHD1 (EH domain containing 1)
- EIF1AX (eukaryotic translation initiation factor 1A X-linked)
- EPHB2 (EPH receptor B2)
- GABRA4 (gamma-aminobutyric acid type A receptor subunit alpha4)
- PPP1R17 (protein phosphatase 1 regulatory subunit 17)
- SFN (stratifin)
- SLC25A46 (solute carrier family 25 member 46)
- SLC2A6 (solute carrier family 2 member 6)
- TNFRSF4 (TNF receptor superfamily member 4)
- TRAPPC14 (trafficking protein particle complex subunit 14)
- ZMIZ1 (zinc finger MIZ-type containing 1)
- ZNF821 (zinc finger protein 821)
- ZNF83 (zinc finger protein 83)
- ZNF862 (zinc finger protein 862)

Gene set: CPC017 A549 24H-endecaphyllin x-10.0
